Silenced gene: NAA38
Species: Homo sapiens
Database: CM4AI KOLF21J CRISPRi Gene Perturbation Atlas, Harmonizome

Up-regulated genes (301):
AADACL3, ABO, ABTB1, ACADL, ACE, ACOT12, ADAMTS9, ADCK5, ADGRD1, ADM5, ANKRD53, AP4B1, APCDD1, APOA1, AQP4, ARHGAP20, ARHGAP45, ARHGEF33, ARL6IP5, ARSA, ASAH2, ATP1B1, ATP6V1G2, AVIL, B9D2,
BCL2L11, BMP2, BSX, BTG4, C11orf52, C19orf73, C1orf53, C1QTNF12, C1R, C5orf46, CA8, CALML6, CASP8AP2, CCDC197, CCDC73, CCDC81, CCN3, CD53, CDAN1, CDC20B, CDH15, CDHR4, CERCAM, CFAP141, CFAP44,
CFAP52, CFB, CHCT1, CHD5, CIITA, CLDN18, CLDN23, CLEC14A, CLEC6A, CLIC2, CLTRN, CNOT1, COL16A1, COL17A1, COLEC11, COMT, CPB2, CPLANE2, CRIP1, CRIP2, CSF1, CTDSPL2, CTXND2, CYP2A13, CYP2E1,
DIO1, DLX4, DNAJC5G, DND1, ECHDC1, EIF4E1B, ELF4, ELMOD3, EMCN, EMILIN2, EMILIN3, ENPP5, EOLA1, EPC2, ERGIC2, F10, FAM167A, FAM43B, FBLL1, FBN2, FGD2, FGD3, FMO3, FOSL2, FOXN4,
FPGT, FRMPD2, FUT6, FXR1, FXYD2, FXYD3, GAGE10, GAL, GCKR, GFAP, GLDN, GLOD5, GNRH1, GOLGA8R, GPR146, GPR34, GREP1, GRM6, GRXCR2, GSAP, HELLS, HEY1, HIF1A, HK3, HNRNPH1,
HPRT1, HSDL2, HTR1B, IFIH1, IFIT1, IFIT1B, INCA1, INSL6, INSYN1, INSYN2B, JPH2, KATNBL1, KCNH4, KCNK13, KIF18A, KIF22, KLHL1, KLHL17, KRT4, LBP, LCAT, LCP2, LGR6, LIPJ, LONRF2,
LOXHD1, LTBP2, LURAP1L, LYG2, MARS2, ME1, MIEF2, MLANA, MMAA, MMD2, MMP26, MRC1, MROH5, MRS2, MSX2, MUC17, MUSTN1, MYRF, NAA11, NAIF1, NBPF8, NCR1, NIBAN3, NINJ2, NIPSNAP3B,
NOL3, NOMO3, NOS1AP, NR1I3, NTF4, NUDT18, ODF1, OR2AG2, OR4M2, OR51B5, OR5H2, P2RY8, PADI1, PAQR6, PARP2, PCDH9, PCDHB10, PCDHGB5, PDCD1, PDCD6, PDE4DIP, PEX11B, PGAM2, PIGH, PIP4K2A,
PLAAT2, PLEKHH2, PLXDC1, POGLUT1, POMC, PPP1R14C, PRCD, PRDM1, PRDM16, PROX1, PTGDS, PTGER3, PTGIR, PTPRC, PTPRN, RAB6D, RAD9B, RAPSN, RASD2, RBM44, RCSD1, RDH16, RELN, REP15, RHCG,
RIBC1, RND1, RNF152, RORC, RTBDN, RUNX2, RXFP1, S100A9, S1PR1, SAMD11, SAMD15, SCN2A, SCRN1, SDF4, SFRP5, SH2D6, SHC4, SHOX, SIPA1, SIRPB1, SIRT4, SLC22A1, SLC22A9, SLC25A20, SLC2A2,
SLC30A10, SLC30A6, SLC4A10, SLC60A1, SLC6A20, SLC7A4, SLCO4A1, SLITRK3, SMIM41, SNAPC5, SPAM1, ST8SIA4, STK3, SVBP, SVOP, TAS1R2, TAS2R31, TBC1D10A, TEX38, TEX46, TIFA, TMC3, TMED6, TMEM100, TMEM61,
TP63, TPH1, TPPP, TRIM5, TRPM1, TUBA8, TVP23B, TXNDC12, UBE2QL1, VAV2, VPS50, VTN, WASL, WDR93, WFDC6, XIRP2, XKRX, YES1, ZAN, ZEB2, ZFAND2B, ZNF324B, ZNF816, ZNF835, ZNF843,
ZNF98
